Organism: Homo sapiens
Source: Enrichr library LINCS L1000 Chem Pert Consensus Sigs
Set type: genes differentially expressed after treatment with a drug or compound
Resource: https://maayanlab.cloud/sigcom-lincs/#/Download

Up-regulated or higher (249):
TACC1, WT1, TIGAR, FAIM2, PLXDC1, OXTR, FCGBP, KIF1A, ZMAT3, TIMM9, CANX, TARBP1, GNS, CHL1, ADO, ITGB4, NLRP2, ZYX, CHPT1, LDB2, PTN, KLK10, MSMB, ESRP1, SFRP4,
SLC4A4, RESF1, TNFSF10, RBP1, CDS1, GREB1, WIPF2, BFAR, CRABP1, KDR, MPHOSPH8, TAPBPL, SEMA4D, VLDLR, COG7, DEFB1, SLC34A2, UBE2G2, RAD23B, DNAJC7, LY75, JAG1, RSL1D1, REL, JAK1,
FAM171A1, TACSTD2, BHLHE41, EDN3, EPCAM, MXRA5, PTGER4, CA2, MPZL1, ASRGL1, ASAP1, PPP1R10, BBOX1, PDE4B, NACC2, KDM5D, TAOK3, KLK7, CASP2, TPM4, COPS7A, OAS3, GALC, LSM5, HSD11B2,
CRK, ENPP2, MALL, SEPHS1, RNASE6, CDH5, MUC5B, AZGP1, NPIPB3, GPRC5B, PODXL, SRSF6, ANOS1, CXCL12, LAPTM5, FIS1, DLD, SCGB1D2, AKAP12, YTHDF1, SCGB2A1, IFITM1, CLDN8, CYBB, CYTIP,
GSTK1, CSGALNACT1, RPP38, GIMAP6, GIMAP4, SCNN1B, CEACAM5, ANXA3, POSTN, CFH, AKIRIN1, KIF14, LAMP3, FNBP1, SIDT1, SERPINB9, CD93, CDH3, PPP1R16B, PEBP1, RNF19B, IFI44L, DRAM1, SLC44A4, EHF,
DNAJB6, KRT81, RBM47, MCAM, ITGA6, SOX17, SPARCL1, DHTKD1, JCHAIN, CDC42EP4, FXYD6, RNASE2, PNMA8A, SLC39A8, MTUS1, KLF6, KLK5, ADGRF5, GPR183, FKBP9, SLAMF7, TSPYL5, SSPN, GAS1, RNASE3,
SLC30A1, ACOT9, TRIB2, RGS5, DLST, FRZB, ECPAS, FOXC1, TFAP2C, MFAP5, INSR, PLEKHA5, THBS1, PTGES, CDC42, SPTBN1, LRRN3, TFRC, SCNN1A, RBMS1, TARP, PYROXD1, CCDC91, SET, CYP4B1,
APOLD1, ITIH5, ITGB2, LXN, ASCL1, DENND1B, ACTN1, MGLL, ID4, SELL, KLK6, TCTA, LTF, SPRY4, YWHAB, WFDC2, PLVAP, IGF1, DDX3Y, TENT5A, RNF125, KAZN, LITAF, PARM1, CFD,
GABRP, IFI27, ALOX5AP, RNASE1, AHR, ZKSCAN1, KLK8, MARCKS, NR2F2, RASSF2, RPS4Y1, FTO, RARRES1, MMP7, TPPP3, HSD17B11, PRSS8, INAVA, ARHGDIB, TNIP1, EIF1AY, CTSH, AREG, ACTA2, HLA-DQA1,
GALNT3, EGR2, VWF, SINHCAF, MAPT, WASHC4, TFPI, IRS2, SPON1, PXDN, CTSG, NFIB, THEM6, TUBB6, F13A1, OLFML2A, COL15A1, NRP1, ISLR, TRAPPC3, PRKAR2B, RNF138, PTPRC, EMCN

Down-regulated or lower (243):
PROCR, VDAC3, TTR, DUSP1, PSMA6, TRIB3, FN1, AFP, APOB, SNX7, FOXF2, RAF1, TNFRSF11B, FAM162A, NREP, ATP11B, PEG10, TPST1, SLC37A4, CYP4F3, NGLY1, SPRR2B, GABRA2, SCAND1, EGR1,
CDK5RAP3, CADM1, MAGEA1, SERPINA1, CCNI, LRRC17, MAGEA3, APOC3, TMEM14A, OAZ1, FBN2, CRP, R3HDM4, ID1, IKBKE, GPR88, ASGR2, RGS2, DLX2, CBS, UQCRC1, FABP1, ATP2B1, GLRX, DES,
CD3D, CYP3A5, IGFBP5, GBP2, PDGFC, TMEM45A, MFSD12, CTH, SERPINI1, ALDH1A1, CPS1, UAP1, PHKA1, NUDT11, C4BPB, JUNB, MAPK13, SCGN, COL6A1, PPP1R3C, ORM1, COA3, SPANXC, MMD, INHBE,
RTL8C, BDH2, VPS72, IGFBP1, HSPA8, SLC16A6, ANGPT1, ANGPTL4, GABRE, PRAME, AKR1C2, NTS, MOSPD1, LEF1, ADH5, LTBP3, LUC7L3, FOXD1, CYP2C9, AURKB, SPOCK1, NAV3, SERPINE1, MAL, GSTO1,
PSD3, SERPINB2, TIMM22, CAMK2N1, SUPV3L1, ODC1, HMG20B, HLTF, PAX6, CRISP3, PSMD10, COLEC12, CES1, MXI1, DAD1, CA12, ANPEP, TGFBI, COL6A2, SLC3A1, IER3, BAG2, GCLM, RPA3, BMI1,
SFN, IL1B, FOXG1, POGLUT2, TRIB1, NAT1, APOA2, SNAP25, CLIC3, PKIG, CTBS, CPB2, MLLT11, PCCB, DACH1, APOA1, TMEM14B, BLVRB, ECM1, ST18, CCL20, GAMT, GPX2, CDC34, MAGEA12,
RNF128, BEX3, PCID2, TFDP2, ALB, RRP12, FTH1, IFRD2, WIPI1, MN1, TF, PFN2, ATF3, RIT1, TUBB2A, HS2ST1, CHIC2, NPRL2, SERPINE2, ACSL4, TDO2, GSTA1, BNIP3, ROBO1, TSPAN7,
NDUFB8, SCG5, TNC, KRT18, PCP4, NPTX1, DUSP2, AKR1C1, PRUNE2, SYNC, BSG, AKR1C3, RANBP1, RPL29, DCT, GSTM3, ANO3, ITIH2, RPS5, CSRP1, CLIP3, BST2, KDELR3, RHOB, AKR1B10,
PLOD2, RPF1, TMEM106C, TM4SF1, ABHD17A, SDC4, SLC7A8, AKR1B1, CKB, WIF1, RALB, MAGEA6, SERPINA7, DHRS2, PAAF1, IFI30, TMSB15A, MAP4K4, BEX1, TOB1, TMEM158, RBM34, HMOX1, CDA, AKR7A2,
IL1RN, ZNF266, APOH, BLNK, VNN1, DSP, ASPH, ID2, G0S2, GNG11, BCHE, BMP2, ADK, ALDH3A2, AHSG, TAC1, WNT5A, FGG

Gene set: Ethylbenzene
